DP-agonist13
Homo sapiens, Enrichr library Proteomics Drug Atlas 2023

Set type: proteins whose abundance changes after treatment with a compound
Resource: https://www.nature.com/articles/s41587-022-01539-0

Up-regulated or higher (144):
TESK1, COX10, TTLL5, CETN1, CLGN, COMMD5, SGSH, ARHGAP23, ARL4C, BORA, ZBTB25, PLAAT3, ADCY9, KHNYN, UBE2W, HCFC2, ITGA6, OSTM1, MED22, NR4A2, PIK3CD, CXXC5, FRK, ST3GAL4, ZNF205,
CASTOR2, CERS4, WSB1, RNF8, B4GALNT1, COA5, ANKRD40, TRAF5, LACC1, TBC1D13, RAB27B, FBXO46, ZNF670, FAM162A, TNFRSF12A, UBE2G1, TMEM38B, DIPK1A, ROBO3, ZFP37, JMJD8, NME4, DCTPP1, SPIDR, HYAL2,
MID1IP1, SORT1, COA4, DOCK4, ANKRD46, COX5A, GRHL1, HIF1A, DNAL1, COQ7, COX16, ROR1, VIM, ATG4C, TOX2, ENOX1, PSIP1, GAREM1, FCHSD1, TRAPPC2L, FN1, ZDBF2, TIMM9, MARCHF7, MACC1,
ANKS3, S100A2, SP100, SGSM1, GON7, ELL3, LONP2, KIAA0586, FOXJ3, DCAF16, PMF1, CDC34, HNRNPA1, NEIL1, CRTC1, GPR179, COL6A3, GSKIP, SLC25A39, GSE1, SNTB1, PRKCG, FKTN, PXMP4, ARL15,
ATE1, RPS4X, METAP2, ADIRF, TTC31, PLCL2, CKS2, HECA, RAC3, ERH, RALGPS2, YAF2, SLC2A4RG, ENC1, DTX3L, PACRGL, MAN2C1, CDC25B, TMOD2, RSAD1, GID8, SHLD2, FDFT1, RETSAT, ERG28,
LSM10, MKNK2, INPP5E, SSNA1, F2RL1, SMIM19, LRRC45, CD320, SUV39H1, FAM161A, ARHGAP31, TFAP2E, RABEP2, DBI, G2E3, ISCA1, TRAF3IP2, STARD4, USP38

Down-regulated or lower (145):
CMC1 BAG3 PCBD2 VWA1 LRP5 KIAA1191 SAXO6 PIP PRDX4 CEP57 RGN PLD6 LENG9 AASDH FBXL20 DNAH5 SP110 AKIRIN2 ZNF724 CCDC82 NPHP3 PTPN21 PLPP3 CMTM4 JPT2
CNTRL POLR2I PSAP RNF146 SNX25 MAX DOCK11 PLEKHA6 RPGRIP1L ZSCAN32 P3H2 KBTBD11 CFAP410 BCL2L12 PHACTR2 KLC1 UBE2B LRP11 CNPY2 ZSCAN31 KPTN PPP1R26 TBCA TMTC2 NR1D2
ZBED6 ELAC1 FBRSL1 SLC44A2 FHIT SCLT1 MYO3A KMT2B ZNF594 ATXN1L DMD NIN AAMDC ADSS1 DROSHA HOXB9 GPANK1 PEMT DEPDC5 SMARCC2 TTLL4 QTGAL PRKRIP1 DNAL4 PPIE
SRSF9 SYN2 KIF26A CARD19 RAP1B LOXL2 NPHP1 TMEM14C TMEM41B ABHD2 FKBP1A ZNF275 PEG10 DNAH14 RGL2 ZNF805 MYH6 LRRK1 SLC35A3 MTUS2 EPDR1 MAP2K5 ENO1 FUBP1 HEMK2
AZGP1 CSRNP1 ATP8B3 TRPM7 CHRD NDFIP2 MT2A ATP9B ABTB2 ZNF624 TRMT2B FGFR1 CAV2 BLZF1 TMEM59 CCNG1 SH3RF2 ZNF496 PTTG1IP PEBP1 NF1 GALNT13 SUGCT RGPD8 ACTN3
PLEKHG5 MMP14 PXDN MKS1 SNX33 EPB41L1 POLR3K LAMTOR3 GALNT5 ALDH1A1 HFM1 SHFL HMGCL DNAH2 OGG1 EYS FBXW4 MT1X POF1B COA6
